Gene set: CRCGN017_MCF10A.WT.HP_24H:G13
Species: Homo sapiens
Database: Harmonizome dataset Carcinogenome Chemical Perturbation Carcinogenicity Signatures
Description: tanespimycin 10.0 um perturbation at 24 h in MCF10A.WT.HP (Carcinogenome)
Set type: small molecule perturbation
Association: gene-small molecule perturbation associations by differential expression of gene following small molecule perturbation
Measurement: gene expression by L1000 assay

Increased expression (1000):
HMOX1, NUCB2, FOXO4, NANOS3, MCOLN1, ABHD4, P4HA2, PRSS23, IGHMBP2, GOLGB1, TM9SF3, PRCP, PIK3R3, LRP10, HERC1, HBB, AGR2, SQSTM1, LPGAT1, DSG2, FBXW4, ULK1, CALCOCO1, MAP7, PHF21A,
TMEM59, SATB1, YPEL5, TM9SF2, UBE4B, HBA1, SARAF, SKIC2, TNRC6B, ATP6AP1, GCC2, ATG2A, BAG6, ARID4B, CLN3, NCK2, NFKBIL1, TCF15, IGF2R, PTPN6, HSPA1A, PROS1, GFPT1, ERBB3, SYF2,
ZNF446, TRAK2, RCE1, TEAD3, TRAM2, GABARAP, STAT3, SIRT2, PDXDC1, MTCH1, ZNF292, ADGRD2, USP9X, NFKBIE, EXOC3, LMBRD1, GABARAPL1, IFT20, CATSPERH, S100A4, PHIP, CASP7, PIP5K1C, CUL7, IGFALS,
HDAC5, TTC38, NADSYN1, FAM110D, SH3BP5, FDXR, MAP2K5, AGBL5, SNX6, MXD4, CLTC, DCTN1, HDGFL3, COPG1, HMG20B, LOC128125814, RAP1GAP, ST6GALNAC2, TPPP, CIRSR, VAV3, PNRC1, VSX1, PIGQ, CCS,
ZMIZ1, STXBP2, NR3C1, PLEKHM2, WHRN, HSPA1B, HOXA5, ID2, PDCD4, CNPY4, CEBPA, YIPF3, PBXIP1, TMUB2, SETD1A, GPX4, SRC, PHF1, B4GALT4, NPHS1, DENND4C, ARAP1, VPS11, PNPLA2, CALU,
HSD17B14, EVX1, ATP9A, SUPT5H, TLX1, OS9, SNAPC2, TMEM127, MED23, KLHDC2, HDLBP, BAZ2B, VAT1, SHC2, DERL2, MKLN1, DYRK1B, APBB1, TMEM94, ORAI3, NAGK, ABCA5, MFGE8, PHLPP1, BBC3,
VPS39, TAX1BP1, SLC25A14, ATG2B, DNAJB2, NCOA1, TIMP2, ZBP1, SPSB3, TULP4, H2AC7, FAT1, MUC13, PRAF2, ZNF358, FIG4, DNAJB4, RAB5B, UBXN6, DAB2, ELAVL3, CTSA, HMX1, FURIN, ECH1,
MMP3, ARID4A, PLXNB2, GBA1, ARHGEF17, PERP, HECTD4, AFTPH, ZMAT3, CCDC92, GALNS, ZSWIM8, FRK, FBLN2, NUMA1, TRIM11, KLRC3, ATG14, FUT5, KLHL25, YTHDC1, PAIP2B, LLGL2, WIPI1, ATP2C1,
LCN1, IL2RB, ZNRF2, TFE3, CTSL, DNAH7, ABCC5, EFEMP2, ABCA2, KLHL21, NIPBL, ROM1, VPS35L, ITFG1, HAND2, FCGRT, NFE2L1, RGPD8, CASK, TMEM131, EGF, SIK2, TCF25, RABEP2, CCNB2,
CRIPT, ENTPD2, ERCC5, LRRC41, OSBPL2, TNKS2, RPS27L, KIFC3, FXR1, CEL, ALG12, ARMCX3, NPC1, PINK1, AP5Z1, DENND2D, SMIM29, A4GALT, SLC12A7, COX7A2L, COL1A1, SLC2A10, CDKN1B, TLE6, LAMP1,
DDR1, EBI3, PTOV1, ERMAP, HOXA3, PPFIBP2, GRN, SAP130, WFS1, RAB15, ZNF165, CANT1, ARID5A, VPS13C, ADGRG1, WIPF2, APOL2, SEMA6C, KCNK1, LAMP2, SEC24A, GNL1, GPATCH3, VRTN, RBM22,
NUDT9, CNNM2, UBR2, DOCK1, MBTPS1, HUNK, CMTR1, KIAA0513, DNAJB1, CACFD1, ATG13, MAN2B2, ITM2C, UFC1, ST13, UBQLN2, YIPF1, PHLDA3, CHPF2, CDIPT, CYFIP2, MMAB, CUTA, MEGF8, FAM193A,
CCNG1, GRAMD1C, KDM2A, MKRN1, SERINC3, GAK, FAM174B, DYNLT3, EP300, CYTH2, MAPK8IP3, MLLT11, RAB11FIP1, KLRC1, PCDH1, RNF103, SMAD3, NPFFR1, SCT, NKX2-8, NCALD, RAPGEF2, KIAA0232, UFM1, DDX6,
TSPAN13, C6orf89, BCL2L10, GPR162, KLK1, CCDC28A, SMARCC2, KLHDC10, RB1CC1, PDK2, THAP3, SLC35A3, CDPF1, DECR1, POF1B, GNB5, VPS45, SEC24B, GFER, NGFR, ZNF638, GPR25, CD226, PLOD1, DAPK2,
CLCN7, PCDHA10, RAB11FIP5, PRKCSH, KIF3B, DVL2, WDR48, KDM5A, CDK18, PIGT, P2RX4, MYL6, GAB2, APOD, GRK1, CEMP1, ABCG1, PHF3, SYNRG, GBP2, MAGED2, MUC7, SLC39A6, PACSIN1, ARHGAP33,
SYNE2, PUM1, CTSF, HSPB8, NCAPD2, LRRC1, ZCCHC24, KLHL24, NUP133, SLC22A17, DST, TSPYL2, TMEM121, SOX10, TUFT1, LRCH4, CDKN2B, EEIG1, ARID3A, KDM5B, MBD5, CLK3, RAB1B, TRIM62, ARMH3,
MARF1, LAPTM4A, LITAF, LRPAP1, BORCS8, FGF17, ELAPOR1, CREBBP, PNKP, PMM1, HERC2, MFSD6, GJC2, CYP2W1, GPR137B, PLEKHO2, DDR2, SECISBP2L, GPRC5C, FOXJ1, MED13, CTSV, PLCD1, MBD1, DMTN,
TERF2IP, GAA, BSDC1, NUCB1, ZDHHC7, UBE2H, PTEN, ADAM10, ATP8B1, ATP6V0D1, CLCNKA, AP1G1, POMC, PITX3, HOXA4, TMEM212, PKIG, FAM53C, TMED10, LHX5, SSR4, CSN1S1, RETREG3, CLIP2, PPDPF,
STXBP1, UBXN1, DDX42, HOXB3, TNFSF9, FAM13B, UCP2, OXTR, GDF2, DYNLRB1, GHR, ING4, P4HA1, SKIC3, SUGP1, CCL22, BRAF, FBXO7, FUZ, ZNF219, KCNJ4, HSPA6, SIL1, SLC35F5, VPS9D1,
FGF21, TP53BP1, NOX5, CHMP1A, BTAF1, HSPA8, CPLX3, DVL3, SPAG7, STAT2, SLC48A1, WDR83OS, APOL1, CLBA1, USP8, PROM1, UPK3B, NBR1, HSFX2, IFNG, BLNK, OPRD1, CNOT1, TSC1, TMEM254,
MYO5A, TBKBP1, TCIRG1, RRAGC, CITED1, LHB, MINPP1, MYO7A, DDB1, NCOA6, POLH, VPS41, MAP1LC3B, SLC50A1, DHRS7, WDR44, DYNC2LI1, CCPG1, CANX, ITGAV, KTN1, NOTCH1, PI4KB, TBC1D8, TNFRSF13B,
GALNT12, CASP9, CENPO, CYP24A1, TRPV4, ASCL1, BLTP3B, CDR2L, ZNF267, IER5, SMPD3, CD248, GATA3, GNS, CNRIP1, ZFTA, CLSTN3, STIM1, ACTMAP, MPPED1, NOTCH2NLB, BARX1, VWA5A, OSBP, CRYAB,
UBE2Q1, DCHS1, ROPN1B, DYNC1LI2, AMPD3, TMEM50A, ARHGEF12, BAZ2A, KIDINS220, SPATA7, RUNX3, PKP4, TNFRSF10C, WAPL, PLEKHS1, ARFIP2, SLAMF1, MAGEH1, KDELR1, HERPUD1, TBC1D17, BSG, SLCO4C1, HOXC11, TNFRSF14,
WDR13, JAK1, ASTN2, SLC35E2B, ZNF646, PDZK1IP1, TJP3, KEL, ZFYVE16, PLA2G15, MINK1, NKX2-2, XAB2, ERBB2, DHX40, TCAP, HLA-DMA, LOC122526780, ATG4A, TLE3, NECTIN4, EFHC1, DMPK, PI4K2A, INSL4,
TRIP12, INPPL1, HAAO, IRGQ, CELF3, TFF3, SEC22B, SCRN1, FAXDC2, BRINP2, NBAS, KEAP1, MANBA, COX7A1, MAPK8IP2, FAM3A, USP48, HGSNAT, EPHB4, ENTHD1, SIX6, FBXO22, QPRT, BNIP3L, TRAPPC9,
HEXB, HS1BP3, SCPEP1, HECTD3, LMF1, EIF3L, MYL6B, COL1A2, UBE2L6, EPHB6, PRSS8, ENPP4, FKBP9, ARMCX5-GPRASP2, TSC22D4, DLG5, SMG6, PCDHGB6, CDC50A, SLC4A1, SPG11, SLC22A5, CHD4, PGAP1, TM4SF20,
PLA1A, NRDC, UBXN7, ATP6V1A, GOLPH3L, GTF2I, ACOX3, NSD1, GSTZ1, PARP6, ALPG, H2BC21, ASXL2, PPFIA1, MBNL2, TFAP2C, CLCN1, DHRS3, TXNDC15, CTDP1, SLC2A1, AMN, ARMCX6, UNC13A, OR51E2,
MAGED1, OGA, F11R, ERCC3, MYLIP, IGF1R, PSG2, TMEM214, PJA2, PMAIP1, SNW1, RING1, ARFGAP3, PBX1, OSBPL9, CUL4B, PHKB, DZIP3, LMF2, LIM2, C2CD3, SERINC1, DDB2, EFCAB14, LIMS2,
TENT2, AOAH, DUX4, WDR33, CPB1, ENTPD7, DDOST, IST1, KLRD1, ZBTB32, STAMBP, STX5, IGBP1, MLYCD, PXDC1, FUBP3, INHA, ANKMY2, FBN2, HIP1R, ANO1, LMAN2L, CALCOCO2, KDM3B, ATP6V1E1,
ARFGAP1, SSR2, XRCC1, TCN1, USO1, VPS4B, SCCPDH, MNX1, GPR143, ZNF205, CCDC9, TBC1D10C, EVC, ANO10, RND1, KCTD17, GRAP2, FBXL15, APOBEC3F, ERN2, ADAR, DNAL4, BCOR, FUT7, ECE1,
CHRNE, CLCN3, CHPF, ZNF75D, RBM15, TSC2, OFD1, DHX57, SERPINH1, RETREG2, BAD, B4GAT1, SCN1B, NEU2, FASLG, SMR3B, NISCH, EIF2AK3, PSG5, RAB13, RAB17, FABP3, NGB, AFF1, INSR,
ZNF282, ETV2, OPTN, ERO1B, ITGB3, IDUA, BPGM, ARL8B, TBX21, PAOX, ANGPTL2, HEXA, FABP2, INPP5K, TOP2A, BNIP1, HAUS2, KCNK10, MOCS1, TJAP1, TIMM17B, RNF5, NCSTN, TANK, GNLY,
STIL, MCOLN3, PCYOX1, TBC1D2B, USP47, CHD8, MAPK13, NTN3, ALX1, IL18BP, SLC16A4, MGAT4B, NHLH1, ZNF76, FBXO11, UNC50, GPC1, PKD1, IL15, TSR2, COL2A1, BLVRB, CEMIP2, SLC1A6, PTPN4,
COL4A5, CIB2, PCM1, RIOK3, HELZ, SLAMF7, CELSR2, ATP6V1B1, CHMP5, PICK1, CLSTN1, COPZ1, COG4, IQCC, IGSF1, SSTR5, WBP1L, SPACA9, SPINT1, TMEM140, STAB1, GOLGA4, CDK2AP2, PRH1, ARAF,
UPK1B, CAMK2N1, C1QL1, TBC1D15, MARK4, DYNC2H1, RANBP10, BANP, GOLPH3, CSNK2B, NOP53, WIPI2, BECN1, DCAF8, GIGYF2, ACTL8, NDEL1, VAMP2, SRP14, COPB2, SCAMP4, VCX3A, GZMB, H2AC4, SEC31A,
PRR5, PDHX, PTMS, ZFHX3, FOXJ2, FSHB, CHST12, RRAGD, CYP39A1, BAHCC1, INTS3, SLC7A10, KLRC4, SNPH, YIPF5, OPRPN, HOXC10, AAMDC, FKBP6, ZMIZ2, CALHM2, PGPEP1, STAT6, RAB3GAP1, CD5L,
SF3B2, RALGDS, RNMT, FBXO2, RNF40, HSPA4L, GDPD5, SMG5, GTF3C1, SMAD6, MAP4, BEST1, FOCAD, VPS54, EIF4A2, ZFC3H1, INPP1, EGFL7, ZMYM2, MISP, PLCH2, HBP1, NFATC4, RCN1, NPIPB6,
TSPY2, YY1AP1, PSPC1, HDAC11, HOXA2, HPS1, DYNC1H1, CYLD, TP53AIP1, CTF1, FRYL, MIA, MYOM1, FTH1, RABGAP1L, RPN1, PPT2, GSE1, MOGAT3, SNRNP200, GOLGA3, ATXN3, BAIAP3, NCOR2, CFAP45,
PPP2R5A, SPATA20, WRN, IFRD1, STX8, UPK3A, PLD3, PLEKHA4, LARP6, GLI1, SALL1, MAGEA8, RHOF, ITGAL, GLCE, MEGF6, MMP1, PLEKHG6, PSMB4, EIF4B, APLP1, TMBIM6, CDKN1C, RANBP17, C1D,
NGF, IFT81, THNSL2, HSP90B1, STAG2, DCTN2, GRTP1, KIAA0319, TRIM15, PDE1A, ROCK1, NHERF1, SSBP2, KIAA0319L, LOC124905743, TNPO3, ATP6V1H, ZNF516, FOXL2, KIAA1614, DNAJC1, MORN1, DNM2, CSTPP1, FAM168A

Decreased expression (1000):
C1QBP, FABP5, MYC, RPIA, CYCS, POLE2, TSEN2, RUVBL1, TMEM109, NUP93, PSMG1, EBNA1BP2, CDC45, ACOT9, PFN1, PCNA, TRAP1, CCDC86, NXT1, MRTO4, RRS1, UQCR10, BCS1L, POLR1G, MT2A,
ENOPH1, MRPL15, MAK16, SLC35F2, MT1X, MSMO1, MYBL2, NOP16, ENTR1, MSN, MCM3, MRPL12, PDSS1, ELOVL6, FAM216A, FASTKD5, CCT5, CCND3, IARS2, PUS1, POLR2K, POLE3, NME1, WDR12, CDK4,
SLC25A32, AIMP2, TSPAN4, ADRB2, IPO4, DNM1L, PPRC1, ABCE1, GLRX2, SGK1, TFB2M, FXN, IFRD2, STK25, RPP40, TARBP1, ELAC2, GINS1, LSM6, IER3, SMYD2, PYDC1, PPA1, LOC128966622, UCHL5,
OAT, TIMM9, PUS7, PAICS, GRPEL1, G3BP1, NPM3, KRT14, CD320, PRMT1, RABEPK, DCTPP1, PMS1, CDCA4, RNPS1, DSCC1, OGFOD1, MTPAP, PYCR3, PFAS, EEF1E1, ACOD1, AKAP12, HAUS7, MTERF3,
MRPL35, DPH2, DCK, RIOX1, EXOSC5, MAT2A, AURKB, FOSL1, PAFAH1B3, MCM10, TIMM23, CTPS1, MRPL58, GCSH, MRPL16, CISD1, MTFR1, DLAT, RRP15, HDHD5, WDR77, NDUFAF4, YARS2, MYCBP, TRIP13,
METTL1, GAR1, CFAP298, PARP1, PA2G4, MPHOSPH6, PSME3, LCMT2, AARSD1, EZH2, DNM1, SRMS, BID, RPS6KA4, MRPS7, DUSP4, PGAM4, SNRNP40, DCTD, PPP1R8, RSU1, SPPL2A, RFC3, AK8, PRPF4,
PFDN2, ISOC1, PNO1, MRPL3, POLR3K, POGK, TIPIN, LBHD1, BYSL, ASF1B, EIF2B3, NUP85, MRPL39, MRPS17, PRMT5, TIMM8B, CETN3, MCM6, SPRY4, FEN1, EMP1, INPP4B, NARS2, EIF5, FTSJ1,
SRP9, WDR74, HMOX2, IMPA1, MAPKAPK3, RMI1, MKKS, DKC1, ZBTB24, WDR3, NPR2, GNL3, RIOX2, SNRPD2, ADSL, MIS18A, NOL11, EIF2S1, TK1, HSD17B10, NOP56, PHLDA2, NFIL3, BOP1, SINHCAF,
PRPF19, TMEM177, PAGR1, SUV39H1, PAXIP1, POLD1, TMEM126B, UBE2N, MECR, PARP2, CRLF3, PYCR1, CUTC, UNG, GTF3A, AGPAT5, PWP2, AK2, CDC6, AIDA, SRRD, SIGMAR1, TAF9, GTPBP3, UTP25,
HEATR1, CENPX, NAT10, PPY, GINS2, NAA15, GEMIN4, UBE2G2, PTCD3, MT1E, NELFCD, GEMIN2, FKBP5, PRMT3, POLG2, TRMT61B, ABT1, ARHGDIB, DNMT1, LSM7, ASB13, NAE1, SF3A3, TAF4B, STMN1,
RRP7A, DTL, URB2, ARHGDIA, MT1G, GART, PSMA3, GPD1L, IGFBP7, SCML1, IFITM3, NDUFB6, MRPS35, RIDA, SDAD1, RFC4, ZNF274, THUMPD2, POLR3E, MCM4, SEH1L, ITPA, UBIAD1, MTHFD1, SMYD5,
OXLD1, POLA2, THOC7, APOO, TTC4, IMP4, EXOSC8, ATIC, ARPC5, DDIT4, NOLC1, COA4, ANXA2, DHFR, NCLN, TMEM185B, TEAD4, PPP1R14B, TRMT11, FAAP100, PPIC, ERH, PTCD2, WASF3, WDR43,
ESF1, ADISSP, MCL1, MT1H, FASTKD3, DUS1L, SRSF2, CAB39, EMC6, TNFRSF12A, TCFL5, TUBA1C, SNRPE, EXOSC2, MRPL4, CBR1, CNBP, MCAT, RPUSD2, ACTL6A, FGFBP1, FKBP1C, NTAQ1, SRSF7, NDC1,
CORO2B, STAC, PDF, SLC5A6, MRPS2, DNAJC9, KIFBP, FBL, EMC8, PSMD6, GADD45GIP1, HGH1, HADH, NCS1, TXNDC9, WDR82, TFB1M, UBA2, FLVCR2, GFOD1, SLC6A15, COX10, NLE1, TWNK, PRPS1L1,
SDHB, MAPKAPK5, EGR1, CCNE2, TLCD3A, TDP1, IRAK1, TOMM40, FASTKD1, E2F1, LYPLA1, DDX39A, RRP1B, PAK1IP1, TRAPPC4, EEF2KMT, COA7, RNF139, COASY, TIMM8A, FJX1, DARS2, PDCD5, NDUFAF1, NFKBIA,
SLIRP, AASDHPPT, UTP6, AKAP11, DUT, CEP170, ETV1, GTF2E1, ARSJ, ADORA2B, AK4, GNAS, AGMAT, NHP2, UPP1, ZNF593, ZNF239, HLF, SETMAR, CSE1L, SS18L2, POMK, QTRT2, RPF1, JMJD4,
COTL1, HLA-DRB4, MRPL34, SQOR, SELENOT, GTF2A2, OSGEPL1, CALM2, TMA7, MCUR1, SNAI2, AK6, SSBP1, GEMIN6, MRPL17, LIPG, NUDT1, EREG, DDX28, YWHAH, INTS12, XKR8, TMX1, TBCCD1, CDC20,
RPA3, SDHD, CDC7, NUP205, TIMM17A, VRK1, YRDC, ASTE1, ANAPC1, NME6, OIP5, HPS6, NUP54, RFTN1, ZFYVE21, PRR7, SLC37A4, PCYT2, PHC2, E2F5, NOAZFP, OXSM, ZFP30, GPN3, TAF1A,
ERCC4, RRP9, SRSF3, RPRD1A, UMPS, TUBA3E, TSC22D3, SLBP, SUPT16H, IER2, NIP7, TMEM43, UBA3, TRIM66, EIPR1, ISG20L2, MAP2K1, SERPINE1, TUBA3C, STEAP3, LBR, ZDHHC6, GATC, RAN, MRPL42,
POLR3F, CSTA, VBP1, TUBA1B, UCHL3, PPM1F, MCMBP, ASF1A, PRR3, PRDX4, ADI1, RPS5, POLR2I, ADH5, LOC124905557, APEH, ATP5MC1, PYGL, SLC25A10, EXOSC4, DHX35, TEFM, DONSON, TRA2B, SLC25A15,
EPHA2, UTP18, WDR18, ABHD10, TMEM33, KYAT1, CDK5R1, TIPARP, PLXNA2, LYRM1, KARS1, RMDN1, PSMB10, CIAPIN1, NT5DC2, SNRPB, COMMD8, MCM5, HMGN4, PLEKHJ1, TUBG1, TRIB3, F2RL1, MIURF, ZNF43,
CHSY1, HEMK2, ZBTB16, BZW1, MRPL46, PGC, TTI1, NEK3, SMAGP, DSN1, PSMA4, MRM2, YWHAB, TUBA4A, MTCH2, RUVBL2, COG2, HIGD1A, CLN6, RPL35, CCNA2, ETS1, EXOC5, COLGALT1, CTNNB1,
ATAD2, SDHAF3, AQP4, CYREN, HEATR3, TMEM39B, SCARB1, BAZ1A, KAT2A, MRPS16, RFC5, SNRPF, DIMT1, SMYD3, PALB2, ANXA7, MAD2L1, VARS1, SUCLG2, GSTT1, LAS1L, DUSP6, ZBTB35, UQCRFS1, GSTM5,
MT1F, RNF34, NUP62, PSME2, SPOUT1, TAF5L, DDX11, ANKRD27, RAP1GDS1, ID1, ERCC2, SPTSSA, GNA13, REXO2, HMGA2, IMPDH1, TMSB10, GGH, EDNRA, HIF1A, CAPN2, CYP20A1, POLR1F, MRPS15, BICD2,
CASP3, COMMD10, ATG3, TTLL12, ATP5PF, DDX56, KANK1, SPINK5, FERMT1, KCTD20, LDLR, ACLY, USP1, XRCC6, SLC39A4, NEFM, PAM16, AKAP1, MOCS3, CASP8, FAM171A1, LMO2, ZSCAN9, ACY1, BCCIP,
POP7, CYP27B1, FASTKD2, CCDC51, UBE2V2, IKBKE, EIF4E, ITGAE, VCPKMT, FHIT, TMEM147, SLC20A1, SDR39U1, OXA1L, POP5, NT5E, PUF60, PXMP4, ZWINT, TTI2, FABP1, ACSL5, DHX30, CDK2, NUFIP1,
CD33, AGPS, LRRC40, DDX19B, MTERF4, SURF2, CYTL1, PDCD10, CHCHD2, LMNB1, MED21, THAP7, DNAAF2, ZPR1, CSTF1, RFWD3, ZFP36, ACSS3, NASP, MYO19, POLR1E, CEP15, COQ3, TIMM10, LRRC20,
DUSP7, GTPBP4, MEMO1, DAZAP1, MAB21L2, HPCAL1, ZNHIT6, UBE2NL, POTEF, ATP5PO, ALDH1A3, PRSS2, BRCA1, CRYBG1, SAE1, ACTN1, SNX7, ZNF587B, GSPT1, VASP, MEX3D, SPRY2, S100A2, DFFB, DHODH,
SNRPA1, SNRPG, ACTR5, ZWILCH, QRSL1, GMNN, SRSF10, ID3, VEGFC, LIPT1, NOP2, NUP42, TUBGCP5, GYS1, NUP107, CEBPD, SRSF6, ASL, BAG5, PUM3, KCTD9, NEK4, PDHA1, NEFL, CORO1A,
JADE2, OGFRL1, GRB10, CENPU, IARS1, CDC123, NUDT15, PLSCR1, HAT1, PCP4, TOMM34, HMGN2, UTP20, MRPS27, TRMU, NDFIP1, ZNF281, PRSS21, TMEM123, MCUB, GINS4, POLA1, SSR3, SLC2A6, AHCY,
ZNF551, THAP12, RRP8, DGUOK, SLC66A2, CNIH4, DTYMK, CEBPZ, TRMT13, HNRNPAB, APOH, VSNL1, HMGN1, RWDD2B, ADAMTS3, SNU13, PPA2, SLC25A2, IL4R, ASAP1, RPL39L, ECM2, GMFG, PPT1, ZBTB18,
PEX3, PPP3CA, JPT1, CGRRF1, LOC128966597, CBFB, CDC25A, HNRNPDL, NAA10, RNASEH2A, TAGLN2, BCL7B, HRAS, ISOC2, ALDH1B1, RXYLT1, LARS2, INSIG1, TMEM160, DACT1, ATP5PB, RPS6KA3, KANSL1, LYRM4, LSM4,
HAUS4, GTF2E2, SAMHD1, EXO1, KATNBL1, ACYP1, CDR2, THAP4, GMFB, HMGB3, ZNF200, NDUFS1, SEC23A, TRAPPC3, SLCO1B3, TIMM13, GTF2H2C, KANSL2, PPM1G, KCTD12, TUBA1A, EXOSC7, PRKX, ITGB2, ERAL1,
UQCR11, POLRMT, ELOC, COL10A1, FAH, LRP8, SYNCRIP, EEF1B2, ITGA6, GYG1, IL18, SQLE, UTP3, NSMCE4A, ZMPSTE24, GINS3, RNF125, ICAM3, AUNIP, SMAD1, KCNE4, CCT2, FAN1, NOC3L, CAPN15,
GCH1, TFDP1, RPL29, PSTPIP2, CLPB, SKIC8, CLOCK, FPGS, WSB2, HSD17B12, TAGLN3, IGF1, TMEM183A, MDN1, MRPS31, DPM2, HIRIP3, LPL, CKLF-CMTM1, AKIP1, ASDURF, NELFB, RNASE2, LIG4, MLH1,
POLR2D, CAAP1, RBM15B, CAPRIN2, TXNRD3, SCML2, TMX2, URB1, FANCF, SRPK1, SAC3D1, DDX19A, RPP38, ACACA, HSPBP1, EIF3B, PRCC, RRAS2, SOCS2, SMN2, SYPL1, NUTF2, NFKBIB, TRIM21, SPDL1,
HAS2, CNN3, SRSF1, NDUFB3, FLAD1, EDEM3, PRPF31, MYO1B, HS3ST2, METTL3, TMEM35B, ENDOG, RBFOX1, PDLIM2, POGLUT1, MID1IP1, NINJ2, MSTO1, HOPX, EMG1, PFKP, TBP, ZNF302, PSMD12, TEX30,
NOL7, FBXO28, ZNF22, ENY2, PLEK2, DDX10, YAP1, TACC3, NIF3L1, AFG3L2, COQ9, AKIRIN1, SNRPB2, CHRNA5, NOL8, PHKA1, ABCF2, CNTRL, ANP32E, RNF126, EIF2B1, UXS1, STEAP1B, NDUFAF3, FKBP1A,
HS2ST1, TCL1A, ZFP36L2, CDKN3, APEX1, MRS2, KLF2, ZNF23, ASPSCR1, UBE3C, U2AF2, WDCP, KLF4, TFRC, AP1AR, SCD, P2RX5, UCK2, SH3D19, CD302, LIF, CLNS1A, SLC27A5, CDKN2AIP, SPRY1,
TMEM204, BDH1, BZW2, DNAJC5, DPYD, PRR15L, AGK, SPRR1B, SERPINB1, MICAL2, CDH18, KPNA3, RHBDF2, POLE, HLX, PANK2, TRIM32, CLTB, MPHOSPH10, CDC42EP1, SMARCA4, SFTPB, GATD3, NLRP4, MRGBP
